# LJP006 BT20 3H-torin-1-10

Organism: Homo sapiens
Source: Enrichr library LINCS L1000 Chem Pert
Set type: genes differentially expressed after treatment with a drug or compound
Resource: https://clue.io/

Up-regulated or higher (28):
AMIGO2 ATP5F1C CCNG2 CD36 CDKN1B CEBPD CLK4 CYP1B1 DHX40 FABP4 GABRP GAS7 GRB7 HBP1 IGF1R IRS2 JMJD1C KCTD12 MAFB MAP3K8 MMP7 MX2 MXI1 PELI1 RASGRP1
SFRP1 SYNM TES

Down-regulated or lower (26):
AKAP12, AOC1, CD24, CDC25A, CPA3, CREG1, CTSZ, CX3CR1, DHRS2, DLK1, FOLR1, FOSB, GATA2, GNAS, HSPA1A, INSIG1, JUN, LGALS3BP, MAGEA1, MAT2A, RBP1, RNF128, RRS1, SERPINB1, SERPINI1,
TMEM14A
